Compound: tetraethylenepentamine
Species: Homo sapiens
Database: DSigDB
Evidence: expression signature from Connectivity Map microarrays

Down in HL60 cells (2):
- MT1E (metallothionein 1E)
- SLC30A1 (solute carrier family 30 member 1)

Down in PC3 cells (1):
- SLC30A1 (solute carrier family 30 member 1)
